BTN3A2
Homo sapiens, CM4AI KOLF21J CRISPRi Gene Perturbation Atlas, Harmonizome

Up-regulated genes (245):
FAM131C, PPP2R5B, ABL1, AJM1, SHE, P2RY10, AP1S1, KBTBD7, SPINK4, CD6, SF3A2, NPSR1, VCX3A, GIMAP8, SSTR1, DDC, CAGE1, CES3, PDXDC1, SSTR3, SFXN5, ADAM20, ANKS1A, GYPE, ATPAF1,
AMH, CDH9, STPG1, ITGAM, HACD1, INHA, POLI, IFITM10, TTC27, ERICH5, TMEM204, KCNIP3, GCNT3, ARHGAP30, SMIM10L2B, FAM9B, DUOX2, NOG, HS3ST6, CHM, ZNF835, ZNG1F, F7, PPBP, AGR2,
SMIM36, ELL2, POU4F1, NPTX2, TCEA3, STAC2, MROH6, SNRPE, ADGRA2, CALR3, HCLS1, MASTL, TEX101, GPR34, FAM163A, UTRN, SLCO1B1, SLC17A3, ZNF620, POSTN, FGD2, NPAS4, ABCA2, ADGRE5, PCDHA13,
PVRIG, AKAP8, SPACDR, PCDHGB2, ABLIM3, NPIPB15, BLVRA, S100A2, LRRC8B, SLC7A9, IRF5, FMO1, ATPAF2, APLN, MAOA, MT1A, COQ10A, NPIPA1, PYY, TTLL13, PPP2R1B, CPO, KIRREL2, GABRA1, TRPV3,
DHH, CHRNB4, TNFSF15, RTP1, PSKH2, RHEX, STK10, PPP4C, RRAGA, ISCA2, PPME1, C13orf46, SPNS2, SHISA3, MAGEA4, PLEKHH1, ARHGDIB, CD79A, MSANTD5, ZPBP, TP53I13, ZC3H12D, GRIA1, OLFM1, HDHD3,
FOXE3, PITX2, SFTA2, TNFAIP8L2-SCNM1, RPP40, SPINK1, SIRPB1, FAM161B, SETD2, PYROXD2, CDC26, LURAP1L, F5, P2RY2, WFDC11, TM4SF4, DDN, SBK3, OPRL1, KCNMB1, FMR1NB, RRH, CD160, GFY, NME8,
TFAP2A, TLE1, ALG10B, N4BP3, CHADL, TMEM255A, RGPD1, FAM90A1, SLC6A1, LSMEM1, SH3GL1, CCDC92, PEBP4, TMSB15A, OR7A17, MAB21L1, RNASE11, CCNI2, SGPP2, MPL, SRP19, PIWIL4, TM4SF19, SCARA5, ANGPTL3,
PLEKHG7, SIGLEC14, INCA1, RAB4A, DBH, COXFA4L2, LGSN, BSND, ANO3, TNFRSF17, TSGA13, NLRP5, ANXA1, DAAM1, SLC5A9, OVGP1, HEATR9, LRFN1, CYP2B6, CNTF, PCP4, FIBCD1, CIST1, SF3B5, GPRC5D,
ERICH3, C11orf16, GMNC, CACNG1, DAGLB, RPL35, KDM8, GTF2E1, C1orf146, THEM4, CEP85, PTGER2, RIC3, LRRC74B, ICAM5, ARFGEF1, NWD2, ARPP19, C11orf87, GSTT2B, NECAP2, ZWILCH, MAEL, CCDC62, PPAN,
KLHDC1, CCN6, POU2F1, ADAT3, EPB42, GATA5, TBPL2, TAS2R19, LY6H, LILRA6, BNC1, CFAP45, ITK, NUTM2A, ISLR2, TSSK6, PNMA6F, ARX, HTR4, FKBP10
